Gene set: BRD-K51600962
Species: Homo sapiens
Database: Harmonizome dataset LINCS L1000 CMAP Chemical Perturbation Consensus Signatures
Set type: small molecule perturbation
Association: gene-small molecule associations by differential expression of gene following small molecule perturbation
Measurement: gene expression by L1000 assay

Increased expression (342):
KCNIP1 TGFB1 EXT1 GPC5 AGFG2 ADAM11 CRYGA COQ6 CRCP ADAMTS12 RSPH6A SH3TC1 EPHA5 TDRD1 EPCIP LRTM1 TAS2R3 P2RY4 B3GALT1 OXTR OR10J1 KRT32 WNT16 CACNG1 PAGE1
PHKA1 CNNM1 CALML5 LTB4R CA5A ATP1B2 RLBP1 PDE11A MCAT KRT85 PGK1 ZBTB24 TULP2 LAMB4 MCHR1 CACNA2D1 SDAD1 OR10C1 CCNK AHDC1 GPR31 ASPHD1 C1orf21 TNPO1 SCN2A
SLC13A2 KIRREL1 BDNF AGRP TGFB2 DCAF16 CATSPERG MGST2 FABP7 AZGP1P1 LCT DPEP2 CA5BP1 OR3A1 TTLL12 DRC4 LYZL6 NRCAM IQSEC2 SPHK1 TNFRSF11A BCO1 CLDN18 HIVEP3 MAP3K3
TAAR3P GLOD4 SERHL2 SLC30A3 PLA2G5 EYA4 TFAP2B GPATCH4 ST8SIA2 GABRB2 NTNG1 TRIM14 GGT1 LINC00474 CD44 TEF EFHD2 KCNK7 RPL23AP7 PXMP4 CNBP SMAD5-AS1 MCCC2 CSNK1D APOL5
ART3 ARNT2 GRM2 KREMEN2 SLC12A5 GRK4 HPCAL1 FBXO41 TNNI3K KCNC4 CENPBD2P SLC6A7 KCNN1 CAMK4 ATP1A2 BLVRB GJB3 INPP5K ZNF324 SSTR1 KRT76 DSCR4 EPB41L4A ARF3 TCP10L3
FKBP1A RUSC2 TMEM147-AS1 SCN8A NPAP1 UBE2E1 ANGPT4 CACNG2 ABCC8 CDON MYH4 KCNV2 SLC2A4RG SEC14L2 LHX2 HCN4 PPM1E SARDH NRAP SLC9A2 FOXF2 IGF2BP2 LRP1B WNT1 LMF2
HCRTR1 ACE MYBPC1 CACNA1F INSL6 ASTN1 MDM4 NOC4L KLHDC3 TP53AIP1 SH3BGRL GTF3C4 DOC2A CHRM3 BRINP3 CABIN1 MUSK RPP40 GGTLC2 MAP3K10 GNMT FAM90A1 COA7 CHRM2 PCDHGA3
TRIM46 ARSF H4C1 DIO2 GALNT8 SNCB GALR3 NXPH4 GRID2 PRKCA PCGF1 MRPL2 GRIN1 CHRND EFR3A TEX13A FGF14 SPI1 CD4 CRYBB1 TRADD KLHL4 SMG7-AS1 MAK16 LINC00939
DDX31 GFAP ADSS2 MT3 FST GJB4 ADGRB2 HTR1A P2RX2 GLRA1 HCRT SMPD2 ABO GGTLC1 PMFBP1 METTL16 HMGA2 CHRNA6 PGM5 SLC4A4 SPRYD7 IL36R FBXL18 RIMS2 USP27X
CCR3 LLPH KCNE1 GRIK3 OCM2 CYP21A2 DOCK3 NRXN2 LORICRIN TAF7L MRGBP NBEA POU2F3 PTPRK FNTB H2AP NDUFA2 VAV2 SURF2 IFNGR2 POU3F2 UBE2K OPCML PPP1R2C SIDT1
IL17RC IFNA21 CRYBA1 FOXRED2 ZEB1 STAB2 FAM120C LYL1 ADORA3 MAPKAPK3 GABRB1 AVPR2 PRKAR1B TRPM8 ATP6V0C KRT35 SRRD SPMAP2 FZD7 SIPA1L3 HNRNPL FAM234B NAGPA ST8SIA5 MOS
ADAM22 SORCS3 SEC14L4 PHEX ITGA5 SLC8A1 IL1R2 PTPA GRAMD1B TRIM3 MTMR12 CNPY3 PPY2P ODAM GRIA1 UNG ACD CPVL RIN3 EN1 OAZ3 CNGA3 RNH1 BTNL8 PDC
EXOSC5 BFSP2 KLK15 PTCH2 USP10 EFNA3 TM4SF5 KRT33A CRHR2 SLC26A4 GAP43 PUM2 ZNF669 SSX2IP POU4F3 ATP4A SNTA1 BZW2 FAM76A JUNB SNRPN RGS4 PIEZO1 CDKL5 PTPRF
VAC14 PCDHGC3 PRKCE ECE1 NPTX1 PRR34 CALCR RGS19 SGCE SLC28A2 GKN1 GNRH2 BTNL2 SLC16A10 TCP10L GUCY1B2 TRABD

Decreased expression (218):
RBM6, EGFL6, FNBP4, RFX3, ZNF768, PGR, AIFM1, CTCF, RPS3, CDC16, ANAPC5, COL15A1, OLFML2B, DFFB, WNT2, F11R, WIPI1, ERCC5, KMT5B, DHRS1, MEOX1, RBBP8, SLC35B1, NUCB2, IRF4,
UFL1, RBM5, RNLS, C14orf93, TINF2, PIM2, OSBP, SELP, THOC1, NDUFS3, COL5A2, ARL4D, ZNF516, EXT2, LAPTM4B, IQCC, APOL1, MMP14, ESR1, BTN2A2, PSMD3, COL16A1, ADRA2C, EIF4G3, CCS,
ZFP36L2, DUT, MAP9, MTMR4, KLRK1, UBE2V1, TRAPPC6A, GZMB, KAT6A, ZBTB39, ACP2, TFF3, MCTP2, IFT54, CEP162, CCDC25, DYNC1LI2, IGF1, NASP, TAP2, GCNT1, DCUN1D2, PAOX, TFCP2, TSC22D1,
APOBEC3F, TNFAIP6, SFRP4, MSL3, STX18, RBM10, CYTIP, TRPV2, DAAM2, MYCL, P3H3, TOB2, TP53BP1, THAP9-AS1, TMF1, POU2AF1, BTN3A1, TMEM176B, DNAH7, ZNF592, LPGAT1, RAB2A, SERPING1, HEY2, NSD3,
MFAP1, WT1, STAT5A, LAX1, APOL2, PCK2, MANF, ACOX1, PHTF1, ZNF165, RPL35A, NFAT5, GNB5, SIAH2, CD248, ASH2L, C11orf24, IL22, WSB1, ISLR, GJA4, NDUFA10, KIF1B, NXF3, SASH1,
UPK1B, TUT1, ZNF135, CLEC11A, AFG3L2, PAX8, UBA7, BTN2A1, ACSL5, CEACAM1, MRPL16, DEFB1, MYCBP2, RBM23, DPT, RPL3, STX3, IP6K2, EGFR, C2, GOLGA3, TNFRSF14, COL14A1, MON2, RPL11,
RBMX2, CLDN3, ADCK2, PPT2, CD200, TMEM176A, SLAMF8, DDHD2, MPPE1, PLCG2, HLA-DOB, BCL7B, VCAN, ICMT, TMEM41B, SRSF4, BTN3A2, KIF3A, BABAM1, NRDC, DYNC2LI1, NKTR, PDE1A, UBE2C, ADAMTS5,
ENTPD3, ING3, SLC7A8, BACH2, KHDRBS1, USP8, CYTH3, SLAMF7, MXRA5, RNF144A, EXOSC10, TMEM258, SYF2, HMGB3, ZNF75D, ADAMTS1, TSG101, ST7, CELA2B, RACGAP1, TXLNA, TTC17, BTG3, RRAGC, SOX17,
ANKRD26, SETDB1, PAX2, USP47, MON1B, CKAP5, SSH3, ZNF337, ELF5, BMS1, THTPA, RAI2, POFUT1, ZCCHC24, SIK2, MARK3, TMCC2, ASCL1
